Organism: Homo sapiens
Source: Enrichr library LINCS L1000 Chem Pert
Set type: genes differentially expressed after treatment with a drug or compound
Resource: https://clue.io/

Up-regulated or higher (58):
- AKAP13 (A-kinase anchoring protein 13)
- ANXA2P2 (annexin A2 pseudogene 2)
- APMAP (adipocyte plasma membrane associated protein)
- APOBEC3G (apolipoprotein B mRNA editing enzyme catalytic subunit 3G)
- ARHGAP32 (Rho GTPase activating protein 32)
- ASCL1 (achaete-scute family bHLH transcription factor 1)
- BCL6 (BCL6 transcription repressor)
- BMP2K (BMP2 inducible kinase)
- BMP3 (bone morphogenetic protein 3)
- BUB1 (BUB1 mitotic checkpoint serine/threonine kinase)
- C6orf62 (chromosome 6 open reading frame 62)
- CD3G (CD3 gamma subunit of T-cell receptor complex)
- CD4 (CD4 molecule)
- CD55 (CD55 molecule (Cromer blood group))
- CDC14B (cell division cycle 14B)
- CDC42 (cell division cycle 42)
- CDK10 (cyclin dependent kinase 10)
- CDKN1C (cyclin dependent kinase inhibitor 1C)
- CEP57 (centrosomal protein 57)
- CLPP (caseinolytic mitochondrial matrix peptidase proteolytic subunit)
- COCH (cochlin)
- CTDSP1 (CTD small phosphatase 1)
- DYRK1B (dual specificity tyrosine phosphorylation regulated kinase 1B)
- ECEL1 (endothelin converting enzyme like 1)
- EMX1 (empty spiracles homeobox 1)
- FBXW10B (F-box and WD repeat domain containing 10B)
- GP5 (glycoprotein V platelet)
- HBS1L (HBS1 like translational GTPase)
- HLA-DRA (major histocompatibility complex, class II, DR alpha)
- ITGA2 (integrin subunit alpha 2)
- KCNN2 (potassium calcium-activated channel subfamily N member 2)
- LILRB3 (leukocyte immunoglobulin like receptor B3)
- MAP2K2 (mitogen-activated protein kinase kinase 2)
- MEIS3P1 (Meis homeobox 3 pseudogene 1)
- MT1G (metallothionein 1G)
- MTMR7 (myotubularin related protein 7)
- NBR1 (NBR1 autophagy cargo receptor)
- NCR3 (natural cytotoxicity triggering receptor 3)
- NDUFS3 (NADH:ubiquinone oxidoreductase core subunit S3)
- NPAS1 (neuronal PAS domain protein 1)
- NPM1 (nucleophosmin 1)
- NPRL3 (NPR3 like, GATOR1 complex subunit)
- NRF1 (nuclear respiratory factor 1)
- NRSN2 (neurensin 2)
- NRTN (neurturin)
- NRXN2 (neurexin 2)
- PGRMC1 (progesterone receptor membrane component 1)
- PPID (peptidylprolyl isomerase D)
- PTP4A2 (protein tyrosine phosphatase 4A2)
- PTPRJ (protein tyrosine phosphatase receptor type J)
- SEC61A2 (SEC61 translocon subunit alpha 2)
- SMYD3 (SET and MYND domain containing 3)
- SNTB2 (syntrophin beta 2)
- TAF1D (TATA-box binding protein associated factor, RNA polymerase I subunit D)
- TAOK2 (TAO kinase 2)
- TCP10L3 (t-complex 10 like 3 (pseudogene))
- TMEM230 (transmembrane protein 230)
- TSPAN6 (tetraspanin 6)

Down-regulated or lower (113):
PRKACA, CCL5, TUBB6, CRY2, SMC4, GRK3, CASP2, KIF14, BLMH, EIF2B3, MELK, RFC2, CSF2RA, AP3S2, CHIC2, ABCA6, DPP6, SOX11, UBE2L6, FAM149A, JPT2, ATP5MJ, SATB1, TLCD3A, CDC40,
CRCT1, CHL1, CAPZB, CYP4A11, PIK3C2B, BBIP1, ATF5, XBP1, CD3E, P4HA2, GJB3, HGH1, ACOT7, EPS8L2, C3, CHST3, MIA2, SCP2, EPRS1, PPIE, STK10, SPATA31F2P, UBE3C, ADNP2, TOR1A,
KAT8, ELAVL1, AQP5, BGN, COL4A3, DOCK2, CNIH1, CD86, CCL18, ASRGL1, APOC1, HOXD10, CTSD, CCDC85B, TSPAN4, FSD1, ICAM1, CORO1A, CEP68, FAT1, MLEC, PHGDH, ENSA, MMP1, CALHM2,
ALX3, TBPL1, DDO, RNMT, NOP14-AS1, ALG8, MISP, CLU, IKBKE, COPZ2, MYBL2, FDFT1, CPEB1, VAT1, ADD3, PLSCR1, BTD, JADE2, ASIC2, PTCD1, GALE, CDK9, GRN, ACSM1, KEAP1,
MMP2, ABCA5, ABCF2, ATXN2L, DUT, DKFZP434A062, ARHGEF2, TSPAN3, POLE2, KDELR2, GNL3L, ITGB2, CAPN1

Gene list: CPC003 HCC515 6H-bucladesine-10.0
